Organism: Mus musculus
Source: Enrichr library RNAseq Automatic GEO Signatures Mouse
Set type: genes differentially expressed between conditions of a GEO RNA-seq study

Up-regulated or higher (250):
1810055G02Rik, Abra, Actg1, Adamts4, Adamts1, Akap12, Ankrd23, Apold1, Arf4, Arid5a, Arid5b, Arl4c, Arl5b, Atf3, B3galt2, B3gnt2, Bcar1, Bcl3, Bcl6b, Bhlhe40, Birc3, Btg1, Btg3, C2cd4b, Calr,
Casp4, Ccl21d, Ccl3, Ccl4, Ccl7, Ccn1, Ccno, Cd83, Cdr2, Cfap43, Cfl1, Ch25h, Chlsn, Ckap4, Col5a1, Creb5, Creld2, Crem, Crispld2, Csrnp1, Csrp1, Cttnbp2nl, Cx3cl1, Cxcl1, Cxcl10,
Cxcl16, Cxcl2, Dipk2a, Dnaja4, Dnajb1, Dusp2, Dusp4, Dusp5, Dusp8, Ednrb, Egr4, Eif1a, Emd, Emp1, Epha2, F2r, Fam107b, Fgl2, Fosl1, Fosl2, Foxf1, Fscn1, Gadd45a, Gadd45b, Gadd45g,
Gask1b, Gcc1, Rgs16, Gdf15, Gem, Gfpt2, Gla, Gm10382, Gm13889, Gm5641, Gprc5a, Gvin-ps2, Gvin-ps4, Gvin4, H2-Ab1, H2-Eb1, H2-Q4, H2-Q5, H2-Q6, H2af-ps2, Has2, Hbegf, Hes1, Hopx, Hsp90aa1,
Hsp90b1, Hspa1a, Hspa1b, Hspa2, Hspa5, Hspa8, Hspb1, Hsph1, Icam1, Ifrd1, Il1rn, Il6, Impdh2, Irf1, Irs2, Isg15, Itga5, Itpkc, Jun, Jund, Kcne4, Kctd11, Kdm6b, Kit, Klhl40,
Lama4, LHFP, Lif, Lipg, Litaf, Lmcd1, Lmna, Lnx1, Lrrc32, Maff, Mafk, Manf, Map3k8, Mapk6, Marcksl1, Matn2, Mest, Mmp13, Mx2, Mycl, Myd88, Myl12a, Nedd9, Nek2, Neurl3,
Nfkbie, Ngf, Nlrp3, Nnmt, Myc, Arc, Nop58, Nos2, Nr1d1, Nr4a1, Nr4a2, Nr4a3, Nts, Oasl1, Odc1, Otud1, Pde12, Pde4b, Pdia3, Pdia6, Pdlim1, Pdpn, Phlda1, Pim1, Plau, Plaur,
Plek, Plekho2, Plk2, Plk3, Pmaip1, Ppp1r15a, Ppp1r18, Prdm1, Procr, Prr7, Ptgs2, Ptx3, Rab20, Rabgef1, Ralgds, Rap1b, Rasgef1b, Rasip1, Rcan1, Rela, Relb, Rhoc, Rnd1, Rnd3, Rnf122,
Rrad, Rtn4rl2, Sbno2, Sdc4, Sele, Selp, Serpine1, Serpinh1, Sertad1, Siah2, Slc15a3, Slc16a11, Slc16a3, Slc25a25, Slc38a2, Slc3a2, Slc7a5, Socs3, Sox17, Sphk1, Spty2d1, Tamalin, Tceal5, Tceal8, Tceal9,
Tfpi2, Tgfb3, Tgif1, Tgif2, Thbs1, Thy1, Timeless, Tiparp, Tnf, Tnfaip2, Tnfaip3, Tnfaip6, Tnfrsf12a, Tnfsf9, Tuba1b, Tubb6, Uap1, Ugdh, Vasn, Zbtb21, Zc3h12a, Zfand2a, Zswim4, Zyx

Down-regulated or lower (250):
Pbld2, Slx1b, Slc46a3, Pdik1l, Cbll1, Zfp791, Zfp24, Gtf3c4, S100pbp, Prmt9, Zfp35, Alkbh4, Fgf2, Zfp760, Slc2a4rg-ps, Ttc14, Vsig4, Tnik, Zbtb39, Crb1, Zfp961, Zfp763, Pde7a, Serpina3n, Rpusd2,
Esrrb, Zfp60, Slf2, Zbtb43, Myoc, Zfp87, Trim65, Shld1, Ctxn3, Uhmk1, Ano4, Zfp280b, Ednra, Kif26a, Nfatc3, Gnrh1, Tnfrsf14, Slc7a1, Zfp870, Gsta3, Gm14391, Ptgds, Rarb, Gpr157, Amy1,
Zfp169, Zcchc3, Gm12258, Prodh, Tia1, Gpr17, Zfp867, Zfp932, Zfp866, Clec14a, Gm4631, Gzf1, Gbp10, Fgd4, Gm28035, Zbtb34, Etfbkmt, Zfp646, Zfp397, Zkscan4, Ube4a, Zfp229, Zc2hc1c, Snx30, Zfp799,
Ypel2, 2810021J22Rik, Tmcc1, Cdan1, Rorc, Gm20716, Mettl21a, Zfp526, Rbmxl2, Bdh1, Gm10644, Ankrd33b, Gbp5, Zfp871, Zfp654, Tcp11l1, Skida1, Ogt, Mitf, Leng8, Abca1, A430033K04Rik, Lrrc52, Zfp629, Gbp6,
Yy2, Tnfsf10, Mme, Kcnv2, Gm14421, H1f9, Gtpbp8, Pla2g12a, Dtwd1, Patz1, Palm, Cfap96, Gm14416, Appl2, Zfp58, Zbtb26, Zfp606, Plagl2, Zfp955b, Shisa6, Zfp84, Stc2, P2ry1, Pgpep1, Klhl42,
Dennd4c, Zfp809, Zfp398, Cyb5r2, Zfp113, Stard9, Secisbp2, Zfp748, C4b, Zfp30, B3galt4, Syt12, Gigyf1, Plin3, Tmem41a, Dennd11, Hddc3, Spmip8, Zfp422-ps, C2cd2, Klk1b26, Ifitm1, Dusp18, Zfp329, Bnip3,
Edrf1, Fhip2a, Zfp563, Pnisr, Ptprd, Zkscan8, Jmjd4, Tmem106b, Golga1, Pou2f1, Zfp65, 0610030E20Rik, Zfp472, Wnt6, Zfp160, Zfp780b, Kcnt1, Insl3, Tnfrsf25, Irx1, Ccnt2, Dcp2, Gm10778, Hycc2, Rbm12b1,
Gm5141, Dpep2, Zfp235, Zfp189, Lrrc14b, Josd1, Map10, Ppara, Limd1, Zcchc2, Kbtbd13, Fbxo9, Zfp759, Fah, St3gal5, Zfp273, Zfp12, Syt13, Ccdc39, Lcn2, Fam199x, Gnmt, Zfp324, Lysmd4, CCL21C,
Slc16a10, Zfp862-ps, Rhobtb2, Zfp617, Yod1, Frs2, Cfap61, Zfp1003, Sprtn, Pygo1, Zfp157, Gm14226, Zbtb14, Asb15, Zfp128, Gm6649, Rgs7bp, Zfp952, Gm43302, Lipo2, Pfkfb2, Exoc8, Izumo4, Osr1, Smad6,
Ctnnal1, Zfp958, Gm21769, Ranbp6, Zfp597, Rbm47, Casp2, Zfp770, G430049J08Rik, Ppp1r3b, A530016L24Rik, Pcdhga1, G0s2, Cstf2t, Ramacl, Hmgb1, Zfp27, Vps33a, Tril, Jrkl, Ccnj, Lama5, Zfp955a, Nr1h3, Ppargc1a

Set: Slit2 Ischemia-Reperfusion Myofilament Contractile GSE133796 3
Study: GSE133796
